ANXA2 (DataSet_04_026)
Homo sapiens, KnockTF

Method: differential expression after knockdown or knockout of a transcription factor or cofactor; direction is not given

Most changed genes, in the source's order (500):
RYR1, KCTD19, TRPM3, EPHB1, SPTBN5, IRF4, GRIP2, ARHGAP23, IGFN1, MMP3, WT1, DRC3, F9, KIRREL2, CTNNA3, OCA2, COX4I2, ENAM, IMPG2, AQP9, SNED1, SATB1, BEST1, MED12L, LYG2,
DSC3, HSD17B13, FXYD7, AQP4, ADAMTS1, UPP2, CELP, SPINK1, PAQR5, MATN1, CACNA1H, CDKL1, OAZ3, KRT15, NTSR1, SLCO1B1, SLC16A9, ATP1A2, GDNF, FAM27C, NRP2, WFIKKN2, XIST, CCL22, CSF1R,
TBC1D30, CLEC2L, SLIT2, RAB3IL1, CABYR, PCSK5, TRPM6, IFI44L, SIGLEC14, ADH1C, NPPB, KIF17, RNF180, NBPF15, ECT2L, AKR1C4, TPD52L1, UGT1A6, GYG2P1, ARHGEF37, ARHGDIB, PEAR1, LOC153684, MTCP1, C7,
MYO18B, THSD1, GREM2, GNG12, HIF3A, EPN3, LCN8, ROBO4, TSC22D3, ARAP2, KCNH8, TMEM132B, POU2F2, GC, CAPN9, ESPNP, PAEP, GUCY2C, FLJ16779, ACTR3C, IFT27, LOXL1, ARRDC4, DRC10, SRL,
AK7, MFAP4, ITGAM, IQSEC2, BSPRY, NSD1, SEMA3C, RTN1, STON1, GRIN3B, SERPINB8, FOXH1, ZNF415, CDKN2B, CYP2C18, ALDH1A2, RASGRF1, IFI30, HTR7P1, P2RX5, FCGR2A, ENPP4, MAG, SPDYC, H2BC18,
COL10A1, DCHS2, ABHD1, LRAT, OR6B1, MDH1B, DISP2, ABCA8, CNGB1, KBTBD8, AQP8, KCNQ4, FAM78B, FPGT-TNNI3K, TECTB, KPNA7, TTPA, HSPA2, PRKY, ALPK3, AMOTL1, MN1, VANGL2, ZSCAN4, MFSD6,
NFAM1, CRISPLD2, RGPD1, OTOF, CMPK2, CTRB2, SLC4A5, COG6, TSPAN12, ZNF418, CD226, ARHGAP8, LY96, ADPRH, RAB31, UPK1A, AGPAT4, PDE6C, MUC6, PTPRT, CPA4, PLEKHG1, MUC13, FZD9, SLC6A13,
EREG, CHD5, LOXL3, ARHGAP40, CATSPER2, PCDH17, ANGPTL3, SNX32, C1orf162, OAS2, CLIC2, UGT2B15, GBA3, H19, ZNF491, AREG, OASL, EPHA10, SPAG8, ARHGEF10, CYP3A7, PHEX, EMILIN3, DNAH10, BAAT,
HAVCR2, GPR155, UGT1A1, CD44, MGAT3, TLX2, BLK, FHDC1, TMEM71, MYBPC1, MOGAT1, GSTA2, BCL2L14, PLA2G12A, CYP3A5, OTC, CYBRD1, KLF7, MSRB3, CES4A, TNFRSF9, UNC5B, KLHDC7B, AQP10, CAMK2N2,
TSPAN5, CALML6, FBXL16, CHRNA2, C22orf23, CORIN, PALLD, DBIL5P, EYS, ZNF229, NECTIN4, ANXA2, RDM1, UBASH3B, CDK14, ZSCAN23, CYP2C8, PVT1, CIMIP2A, CASP1, MFAP3L, PCDHB7, RGS9, ELFN1, PRODH,
FETUB, PDZK1IP1, SOCS3, GUSBP3, PRG4, CMYA5, CHRDL2, PLB1, SULT1E1, MYO5A, TRIM22, GATA2, HABP2, MR1, SELENOV, H4C5, FOXP3, ALDOB, JPH2, DUSP5, LNX1, EMID1, RASL11A, TTC21A, PDP1,
CCDC62, MSI1, MEG3, TLR6, RRAD, ARHGAP9, OCLM, AGAP2, CACNB3, FAM24B, SLC34A1, SLC5A10, FMO4, ZNF582, GNAO1, TNIK, LRRC37A3, SLC6A12, CARMIL3, TSPYL3, SLC6A2, DPF1, OSCAR, SLC22A4, UNC13A,
SRPX2, DAO, MAPK11, NXF4, UGT2B11, RBFOX1, VDR, FANCB, DNASE1L3, PPP3CA-DT, C9orf43, SP140, TNFRSF25, H1-4, BANK1, RHOD, LEMD1, NAP1L2, PPP1R3F, DKKL1, SSPOP, ZNF778, TRIM74, INSIG1, LYG1,
MYO1A, IPCEF1, CKM, DRC2, CFHR1, COLQ, LRRC17, FABP2, FOXD4, SULF2, CCDC116, DLL4, HRG, DCLRE1C, KLF4, LYST, DUSP18, EIF5A2, ITGA3, PRDM6, MAF, AHRR, ZNF648, CEL, ACY1,
TYW2, ARSF, SEZ6, TGM5, KCNH3, CHAC2, GABRA2, TMPRSS2, CNTF, FRMPD2, FBXO16, SCN8A, ZNF763, COL1A1, AQP3, PAPPA, TTBK1, C5AR1, FAM110B, EGFL7, MMP1, B3GNT9, FXYD5, APLP1, HCST,
MAFA, P2RY2, TSPAN8, LIPH, SMPX, SLC22A25, MAPK8IP2, DGKE, GLT1D1, SERPINE2, H3C3, OR1F1, OSBPL6, HESX1, TESMIN, C1QTNF5, FAM53A, GPR162, DTX4, STAG3, PREX1, NOD2, ALOX12B, RHCE, SLC12A8,
ZNF423, TAS2R31, LRFN4, ACVR1C, IQCE, CSTA, RBM20, SPACA9, GREB1L, TRIM50, OLFM2, AGXT2, MEF2B, EML1, CEP152, CYP26A1, FBN2, CIMIP5, GEM, AGBL4, PCDHA11, ITGB3, FAS, GPC1, LDLRAD1,
ALG10B, GIN1, ETS1, TRIM36, ZNF583, ALDH8A1, ATAD3C, PAG1, CATSPERG, ITIH5, MMP23B, TAS2R10, NAT2, SCN4A, HERC5, GAL3ST2, SPEF1, ANKRD6, ZIC5, LHFPL4, HEY1, IFI27, ZNF547, CST5, ZNF530,
FABP6, PLXNB3, CYGB, NXPH4, ESRRB, TMC4, LBH, CA9, TUBA4B, ZNF674, CDKN1A, IGFBP2, TMC8, LAMA3, RPS6KL1, LGALS7, YBX2, PECAM1, TRIM3, LAPTM5, FJX1, MT1X, PAK6, RPS6KA5, SLC9A7,
GFOD1, VNN1, CKMT2, CPNE9, DUSP15, MRAP, ATRIP, TEKT2, LOC440910, MMP20, ACTG2, CDYL2, CSPG4, LBP, PTPRO, ZNF829, GGT6, MIA, NKAPP1, LPAL2, CYP2S1, CATSPER2P1, SCUBE2, GJC3, PLA2G3
